Set: ZNF607
Species: Homo sapiens
Database: Harmonizome dataset CM4AI KOLF21J CRISPRi Gene Perturbation Atlas
Description: zinc finger protein 607.  (NCBI Entrez Gene Database, 84775)
Set type: gene perturbation
Association: gene-gene perturbation associations by differential expression of gene A following perturbation of gene B
Measurement: gene expression by RNA-seq

Increased expression (220):
LY86, PCDHB1, OR2B6, RIMBP2, ZNF560, ELSPBP1, GJB4, UCP3, UCP1, DSG3, MAGEA2, TRIM15, CAMP, ZACN, NYAP2, LRRD1, DNAJC5G, ZSCAN5B, OR1I1, COLEC10, MS4A4E, PRICKLE4, LYVE1, GFAP, ATOH7,
LGALS2, MPP4, ABCA6, KIAA1755, KRTAP5-9, FGF9, TMEM184A, ANKRD30B, CYP4A11, MUC22, SPINK13, RSPO3, GABRA6, GYPA, TPSD1, B3GALT2, LCN12, PSCA, TRIM40, S100A1, CACNG3, DRC5, BNC1, RSPH4A, ABCC11,
TRIM31, RAB36, UGT2B4, ZNF705A, ZNF705D, ZNF705G, MGAT4D, CMA1, ERVW-1, C4orf54, CIMAP1B, CFAP97D2, GNG5B, PPDPFL, ALPG, STING1, IRAG2, SEPTIN14, ATP4B, GATA6, PCDHA2, PVRIG, FAM153A, P2RY8, WEE2,
GPR6, HLF, ENPP6, COL20A1, TRIM67, OR8D4, PSAPL1, CSAG2, GSC, FOXI2, CFAP45, ESR1, SLC45A2, IAPP, UROC1, PTP4A1, CD6, F2RL3, THBD, FOSB, KLK12, BCL2A1, OR5AU1, DBX2, WDFY4,
LPAR5, ACKR2, NUTM2F, NUTM2A, ZC3H12D, PDCD1LG2, SI, GBA3, MBOAT4, OTUB1, SLC6A17, CALHM3, NOX1, BTNL3, UBQLNL, SMR3B, CDC20B, TTC9B, ISL2, CHI3L2, MYF6, CYP26B1, LRRC43, CHRM1, NR5A1,
NXF2, PADI1, GRAP2, THEM5, CLUL1, EFCC1, TMPRSS12, TMPRSS13, ST18, OR56B1, MSANTD1, FAM151A, BANF2, ASCL3, OR14J1, OR14A16, CETP, GREM1, GCNT3, TRPM5, PSG9, SEL1L2, KCNG2, PLEKHB1, ZNF485,
ZSWIM9, SLC19A3, AGFG2, NFIL3, PSME3, CITED1, ERBB4, GTF2H5, A4GALT, C2orf80, TYRO3, PP2D1, DNAH8, TTLL10, GPR78, MUC16, TBCEL, FAM124B, ABCB1, TMED8, MEDAG, TIMP1, SLC35F5, ABHD17C, NOAZFP,
PATL2, VAPA, EDN3, HLA-DMB, NFIA, CKM, CXCR5, MAS1, VPS13B, PDGFD, ABHD5, PPP6R3, FXR2, GPRIN3, SERPINB1, ZNF211, RND2, ZSCAN9, EVI2A, FAM241A, MICB, DPYS, ARSJ, SLC39A12, ADRM1,
FAM124A, SYK, PIM3, MYO1H, AACS, CSTF2T, CCNB2, RALYL, MCM6, RAB40A, CNDP1, MTFR1, MT1F, NTMT2, YWHAB, TADA2B, USHBP1, FXYD1, LPCAT4, REEP2

Decreased expression (108):
IRF2BP1, DCDC2B, DNAJB7, MTTP, RPN2, POU5F2, TRIM17, STAB1, AKR1C2, TOMM20L, REELD1, GIP, VXN, IHO1, CCNB3, CCDC163, CSTL1, ASCL2, MS4A12, PARP10, KHDC3L, THSD8, CRYBB3, ANKRD61, BHLHA15,
NAT2, ADGB, CA5A, ANKRD55, NR1I3, BGN, ZCCHC12, LOC124900192, PRR18, GIPC3, NOX3, NKAIN1, CPNE5, ECH1, ALG12, SLC24A4, SOWAHC, GTF2E2, ARHGAP27, GPRASP1, CFAP251, KIF5C, METTL5, OTUD4, EMC9,
MAK16, MARK3, RPUSD2, FURIN, SHB, SERINC2, FSD2, NUDT10, UBE3D, LRATD2, CDC27, COL27A1, MED31, RSPH9, CCDC13, SEPTIN9, H2BC11, TNPO2, NR1D1, FCGR2A, HLA-DOB, ARG1, CYP2A13, BHLHE40, COL9A2,
CD164L2, FZD9, SEPTIN6, CCDC6, AFTPH, GAN, B3GNT2, GLB1L2, TMEM140, PIP4K2A, IZUMO1, LMO2, IRX3, C1orf116, KRTAP13-4, COL2A1, NDFIP2, P3H3, GREM2, GALNT3, CCDC102B, TEX10, STX7, TTC28, DLL3,
PELO, TRIQK, MSANTD4, ANKEF1, ZNF468, MORC3, DENND10, NDUFS2
